Gene list: BRD-K09907482_PRL-3 Inhibitor I_HT29_6.0_h_40.0_um
Species: Homo sapiens
Database: Harmonizome dataset LINCS L1000 CMAP Signatures of Differentially Expressed Genes for Small Molecules
Set type: small molecule perturbation
Association: gene-small molecule associations by differential expression of gene following small molecule perturbation
Measurement: gene expression by L1000 assay

Increased expression (14):
- HOXC6 (homeobox C6)
- SELL (selectin L)
- IRS1 (insulin receptor substrate 1)
- HMOX1 (heme oxygenase 1)
- TNFRSF21 (TNF receptor superfamily member 21)
- FOLR1 (folate receptor alpha)
- GRB14 (growth factor receptor bound protein 14)
- SQSTM1 (sequestosome 1)
- CD24 (CD24 molecule)
- ELANE (elastase, neutrophil expressed)
- MT2A (metallothionein 2A)
- CEBPA (CCAAT enhancer binding protein alpha)
- NPY (neuropeptide Y)
- ELOVL6 (ELOVL fatty acid elongase 6)

Decreased expression (14):
- TSPAN12 (tetraspanin 12)
- ITGA4 (integrin subunit alpha 4)
- ID1 (inhibitor of DNA binding 1)
- AQP3 (aquaporin 3 (Gill blood group))
- HOPX (HOP homeobox)
- SPRY4 (sprouty RTK signaling antagonist 4)
- PAPSS2 (3'-phosphoadenosine 5'-phosphosulfate synthase 2)
- ATP2A3 (ATPase sarcoplasmic/endoplasmic reticulum Ca2+ transporting 3)
- SPRY1 (sprouty RTK signaling antagonist 1)
- RTN2 (reticulon 2)
- SPRED2 (sprouty related EVH1 domain containing 2)
- PCDH17 (protocadherin 17)
- SRGN (serglycin)
- LIMCH1 (LIM and calponin homology domains 1)
